Organism: Mus musculus
Source: Enrichr library RNAseq Automatic GEO Signatures Mouse
Set type: genes differentially expressed between conditions of a GEO RNA-seq study

Up-regulated or higher (250):
1700037C18Rik, 2410004B18Rik, A430005L14Rik, Abhd17a, AC164883.1, AI606181, Akr1b1, Alyref, Anapc11, Arg2, Arhgef39, Arl6ip4, Arln, Armc9, Atp5f1e, Atp5mc1, Atp5mc3, Atp5mj, Atp5po, Aurkaip1, Babam1, Bacc1, Banf1, Bckdk, Bid,
Blvra, Bola1, Card6, Ccdc180, Ccdc57, Cd101, Cd300ld3, Cdc7, Cdca2, Cdk1, Cdkn2d, Cenph, Cep152, Cep164, Cep89, Cib2, Cops6, Coq7, Cox10, Cox6a1, Ctdp1, Ctsg, Cttnbp2, Ctu2, Cwf19l1,
Cyc1, Dctpp1, Ddt, Ddx11, Ddx39a, Dmpk, Dmwd, Dnajc11, Dus1l, Dynlt1f, Efr3b, Eif2d, Elob, Emp3, Ethe1, Fam151b, Fam171a1, Fanci, Fdx2, Fen1, Gclm, Gle1, Gm10163, Gm11847, Gm13464,
Gm27029, Gm29216, Gm3222, Gm3695, Gm8741, Gm8797, Gnb1l, Gtf2h4, Hgh1, Hint1, Hsd17b10, Id1, Ift27, Il1r1, Il1r2, Itpripl1, Jmjd4, Kcnk5, Kdm8, Krtcap2, Lamtor2, Lgals1, Llph-ps2, Lmnb1, Lsm3,
Lsm4, Lst1, Mad1l1, Map6, Marchf3, Melk, Mgst3, Micos13, Mid1ip1, Mns1, Mpv17l2, Mrpl3, Mrpl36, Mrpl38, Mrpl52, Mrpl55, Mrpl58, Mrps11, Mrps16, Mrps23, Mrps28, Mt3, Mtrr, Mtx1, Mybl2,
Mylpf, Ncaph2, Ndufa11, Ndufa12-ps, Ndufa13, Ndufa8, Ndufab1-ps, Ndufaf8, Ndufb7, Ndufb8, Ndufb9, Ndufs7, Ndufv3, Nif3l1, Nit2, Nup133, Nutf2-ps1, Odf2, Orai1, Ormdl2, Pank4, Pdcd2l, Pdf, Pfdn6, Phf19,
Phf5a, Pigs, Pih1d1, Pitpnb, Pla2g4b, Plekhg3, Plp2, Plxdc1, Pmf1, Poc1a, Pola2, Poldip2, Pole3, Polq, Polr1h, Polr2f, Polr2j, Ppm1m, Prelid1, Prim2, Prrg1, Psmb3, Psmc3, Psmc3ip, Psmd9,
Ptma, Ptpn18, Ptprcap, Ptrh1, Pycard, Qng1, Rangap1, Rasa3, Reep5, Rex1bd, Rfc2, Riox1, Rnase4, Romo1, Rpl7l1, Rpp21, Rps2, Rps23-ps2, Rrp9, Rsl24d1, Rwdd2b, Selenoh, Septin5, Sf3b5, Sfxn5,
Sgsh, Sh3yl1, Slc45a4, Slx4, Snrpb, Snu13, Sod1, Spag5, Spata24, Ssrp1, St3gal6, STRA13, Stub1, Tagap1, Taldo1, Tamm41, Tbc1d25, Tbrg4, Tigd3, Tigit, Timm10, Timm10b, Timm50, Tinf2, Tm2d3,
Tmed2b, Tmem209, Tmem222, Tmem256, Tmigd3, Tonsl, Tpx2, Traip, Trappc1, Trappc2l, Trappc5, Trim39, Trmt112, Tusc1, Uqcr11, Uqcrq, Usp50, Wdr55, Wdr83, Xrcc1, Rad51, Ydjc, Yipf2, Yy2, Zbtb3

Down-regulated or lower (250):
Nhlrc2, Eml6, Gm11960, Dpp10, Galnt7, Zc3h12c, Prlr, Klf6, Cfap74, Gm28825, Slc13a1, Bhmt2, Gm12879, Fam3b, Gm3940, Sphk1, Traf5, Carmil3, Etv3, Gm43213, Cep85l, Sufu, Lztfl1, Phkg1, Krt222,
Vmn1r65, Gramd1c, Gm44715, Slc44a5, Gm17083, Aff4, Grk3, Fbxl22, Rbm41, Egfr, Prrx1, Trim36, Hic1, Dclre1c, Klrk1, Ms4a4a, Gm20589, Abi3bp, Zxdb, Nr4a3, Dnaaf9, Stum, Grap, Rasgrp1, Rdh9,
Gna13, Adamts2, Ephb2, Gm43960, Gm17132, Zfp112, Gins3, GM17615, Sclt1, Marcks, Ash1l, Fbxo11, Rps15a-ps6, Sema6a, Hspbap1, Gm37601, Mthfsl, Cyp4a31, Gm15793, Mecp2, Ric1, Lamb1, Tspan7, Usf3, Zc3h6,
B3galnt1, Niban3, Gm6480, 4933407L21Rik, Mdga2, Stx19, Mtcp1, Col1a2, Crybg2, Zfand5, Itprid2, Zfp781a, Evc, BC051628, Pln, Rbm4b, Zfp113, Gm13590, Acad9, Chmp4c, Slc49a4, Gm12749, Zfp964, Mgat4c, Vmn2r55,
D130007C19Rik, 4921528I07Rik, Bmi1, Birc6, Or11a6-ps1, Col6a2, Capsl, Antxr1, Ctrc, Gm29609, Slc71a2, Napb, Lpp, Uty, Gm37102, Plekhs1, Stk3, 5730507C01Rik, Pcdhgb4, Lox, Cxcl14, Met, Fcrl5, Ttbk2, Adnp,
Caps2, Acer1, Dsel, Trip12, Epha1, Rab39b, Tnc, Aldh8a1, Gm20775, Fam124a, Slc9a7, Lancl2, Fsd1l, Nupr2, Cdc14b, Pogz, Gm18180, Pggt1b, Ccl24, Zfp867, Upb1, Rab10, Serinc1, Gm42927, Slco2a1,
Glcci1, Pnrc1, Cd3d, Gm6397, Zbed6, Lrrtm2, Sptbn2, Ift25, Catsperg1, Zfp677, Zfp607a, Fmn1, Smug1, RP24-77E13.10, Amn1, Shroom4, Cdh11, Rimbp2, Skint8, Dkk2, Col12a1, Pikfyve, Rcbtb1, Or12j5, Rbbp8,
Exph5, Zfp236, Sned1, Pign, Mtx3, Tmprss11b, Pde6a, Resf1, Mdm4-ps, Ces2b, Aqp11, Gm5541, RP23-417L14.6, Zfp995, Sgsm1, Btbd3, Jak2, Prkaa2, Nrip1, Sfrp2, Gm11870, Gm5464, Kmt5b, Gm43540, Rgs9bp,
Atad2b, Fgf2, St8sia4, Gm14391, Zkscan3, Slc18b1, Rnf111, Plcd1, Rprd2, Med13, Usp32, Gm17131, Gm44578, Kctd18, Acvr1, P3h3, Nyx, Papolg, Adgrf3, Serping1, Jag2, Rel, Usp40, Taok1, Gm14740,
Gm9392, Kif1b, Gm17971, Tmc5, Ccdc30, Ddr1, Scai, Cplane1, B430203G13Rik, Mbtd1, Wasl, Dgke, Prorsd1, Pi4k2b, P2ry10, Bicd1, Gm4202, Sec23a, Ino80d, Flrt3, Unc93a, Cep170, Prdm10, Herpud2, C730034F03Rik

Set: Context-Dependent Il-1 Mrna-Destabilization Ttp GSE143241 1
Study: GSE143241
